Organism: Homo sapiens
Source: Enrichr library LINCS L1000 Chem Pert Consensus Sigs
Set type: genes differentially expressed after treatment with a drug or compound
Resource: https://maayanlab.cloud/sigcom-lincs/#/Download

Up-regulated or higher (248):
ABCA6, ACTC1, ADA, ADGRE1, AGRN, AKAP7, AKR1B10, ALX1, ANGPT1, ANP32A, ANPEP, APOB, APOBEC3A, APOBEC3B, AREG, ASPH, ATP11B, AUTS2, B4GALT3, BEX3, BOP1, BST2, BTG1, BTNL8, CA12,
CALML3, CASK, CBS, CCNB1, CCND1, CD8A, CD8B, CD9, CD96, CDC6, CDKN1C, CFD, CHEK1, CIDEC, CKAP4, CLC, CLIP2, COA3, COCH, COMT, CPA3, CRIP2, CRYAB, CST7, CSTF2T,
CUEDC1, CYC1, CYP2C19, CYP4B1, CYTIP, DDX17, DEFA5, DENND5A, DFFB, DGAT1, DIDO1, DLD, DNTTIP2, DSC2, DSP, EFCAB14, EHD1, EIF6, ENO1, ENPP2, EPS8L2, ERBB2, EREG, ERLIN1, F12,
FABP1, FABP6, FADD, FMO2, FOLR1, FUT1, GATA6, GGA1, GGH, GNAS, GNG11, GPATCH8, GPI, GPM6A, GRB14, GSTA1, GZMB, HAS2, HDDC2, HMG20B, HMGN3, HNMT, HNRNPH3, HOXB2, HOXB6,
HOXC6, HPGD, HSPA8, HSPB1, IDO1, IFNAR1, IGFBP2, IGFBP4, IGSF3, INA, JCHAIN, JUP, KAT6B, KCNK5, KEAP1, KIF21B, KLRK1, KRT10, KRT13, KRT14, KRT16, KRT19, KRT20, KRT5, KRT6A,
LAMB1, LAPTM4B, LGALS2, LMNB2, LPL, LRP2, LRRC59, LY6E, MAGEA1, MAGEA12, MAGEA3, MAGEA6, MAMLD1, MCM2, MED24, MEIS1, MEP1A, MGAM, MRPL15, MTMR1, NDRG1, NDUFB4, NDUFS2, NECTIN3, NES,
NFAT5, NFATC3, NKG7, NOL11, NPR3, NTS, NUP85, NXT2, P2RY10, PAFAH1B1, PDGFC, PFN2, PITX1, PKIG, PKM, PLAC8, PLIN1, PLK1, PLTP, PLXNB2, PMF1, POGK, PPFIBP2, PPP2R5A, PRAME,
PROM1, PRSS21, PTH2R, PTP4A3, PUF60, PVALB, RAB1B, RCN1, RGS3, RHCG, RNASE1, RPS6, S100A10, S100A12, S100A7, SCGB1D2, SCGB2A1, SCGB2A2, SDCBP, SELENOP, SERTAD2, SGCB, SI, SLC39A4, SLC3A1,
SLC44A1, SLC4A2, SLC7A5, SLC7A7, SLCO4A1, SMR3B, SMYD3, SNRNP40, SNX11, SOX12, SPINK4, SPP1, STAP1, STAT4, STAT6, STK26, SUCLG1, SUPV3L1, TCN1, TESK1, TFEC, TGFBR3, TIMM22, TM4SF20, TMPRSS3,
TNFRSF17, TNNC1, TNNT1, TNS3, TOMM34, TRIM44, TROAP, TRPS1, TSPAN4, TSPO, TTN, TTR, U2AF1, UCKL1, UGT8, UPK3B, VPS72, VTCN1, WT1, ZGPAT, ZIC1, ZNF395, ZW10

Down-regulated or lower (249):
SDC2 PLA2G2A CRYBG1 ATXN1 ELK3 TSPAN8 IFIT1 FUCA1 SCUBE2 CADPS2 SERPINF1 SLC6A14 ITGBL1 NPY SLC4A4 CPM ENOPH1 ENPP1 PAMR1 ACSL3 CPE IFI44 HDGFL3 ETV5 EIF5B
NID2 MOXD1 TFPI2 CXCR4 SLC1A4 FGL2 CST6 FOSB ST6GAL1 LMO2 IRS1 SYBU HSPA2 RMND1 SRPX2 CFI SCG2 IGFBP5 LTBP2 SAV1 STOM ASPN ME2 SFRP4 SPARCL1
IL20RA NEDD9 OSR2 F13A1 AGR2 TAF1D APOC1 C1R PCNA AKR7A2 SFRP1 HMGCS1 KANK2 GGCT MTUS1 NR2F1 C1S RGS16 RCBTB2 ITIH3 MYO1B LAPTM5 GNPTAB OPN3 IGFBP6
CXCL1 CRISPLD2 FAT1 TM9SF3 FGF13 UCP2 IL6ST IFI27 DUSP5 DSE KHDRBS3 COL1A1 MSLN CDC42 EPCAM TPM2 CEMIP EBNA1BP2 DIO2 THBS2 KLHDC2 COG7 ZNF721 TACC2 FABP5
PTGS2 RNASET2 IDI1 TIGAR PEBP1 DCPH1 ADGRF5 SNX7 CDH1 ECHDC1 PITPNC1 TBPL1 PDPN TGFBI MBD2 TXNDC9 IPO7 CHI3L1 PLN TMEM135 IL1R1 COL6A3 MUC4 CDC20 AEBP1
CDS1 COL15A1 PDE4B RGS10 POSTN UBE2A FKBP5 PCM1 TNFAIP3 RND1 PINK1 LYZ TKT CD93 NR2F2 CYP1B1 GDF15 ELOVL5 EDNRA LUM KAZN SMNDC1 SPARC GPRC5A PARM1
ISG20 PLPPR4 CD55 SAT1 RGS4 CFB STAT1 COL16A1 SERPINA3 MMP7 DCN NCF2 SPTBN1 IFI44L LGALS3 LMO3 BHLHE41 ELF3 CCK EFEMP1 MNDA CSGALNACT1 CCN2 F5 ASS1
TRH ARHGDIB TSPYL5 LPAR6 PTGES HECA RNF167 MXRA5 SORD RAB31 CLIC4 CD74 SLC30A1 NUAK1 PDGFRL TM6SF1 S100P RGS17 DHRS2 LXN APOC2 SPON2 GEM MRPL57 WFDC2
MPZL2 COL5A1 BASP1 AKAP12 CDH2 IFNGR1 LMO4 CDKN1A MYBPC1 TCIM IFI6 CEMIP2 RBP1 MFAP4 ALDH1A3 ID3 MX1 TTC9 COL3A1 MTF2 ROBO1 SERPINA5 EIF5A MYH10 TRIM22
NT5E RARRES1 ITGA4 SCNN1A FHL1 LIMS1 ZMYM2 CBR3 AZGP1 CNDP2 INSR DUOX1 MSMB PDLIM3 FAP STK17A FZD6 NFKBIB SGK1 F3 CCL2 MGP GLUL ANOS1

Gene set: Piromidic-Acid
